Organism: Homo sapiens
Source: Enrichr library LINCS L1000 Chem Pert
Set type: genes differentially expressed after treatment with a drug or compound
Resource: https://clue.io/

Up-regulated or higher (43):
HPCAL1 BEX1 IFITM1 PON2 MAN2B1 APOC1 ISG15 TSPAN7 A2M TBC1D9 TSPAN13 IGFBP2 IGHM PLCB4 CD47 TGFBI CORO1C GGH DNAJC12 TRPV2 CAV1 CDH1 ADA2 MDFIC SELENOP
ABCC5 STEAP1 BCAS3 VWA5A PECAM1 GPX3 FOSB PCSK6 ALCAM EIF5A ACP5 L1CAM TNNC1 CARMIL1 ANOS1 NETO2 SDC2 IFI6

Down-regulated or lower (104):
JADE2, KLK10, CDCA4, RPL37A, TCF7L2, RNF24, SDC4, BCL6, SGK1, TLR4, FOXO1, AQP3, ADRB2, SFRP1, KLHL21, PLAGL2, DUSP4, FASTKD5, GABRP, HSPH1, CDC5L, FZD7, SERPINE1, TACSTD2, SOD2,
XBP1, S100A9, SCGB2A1, SOCS5, FEM1B, MSL2, PERP, IFRD1, HOPX, S100A8, MAP3K4, CD24, SERPINB5, NIBAN1, KRT5, IER2, NRIP1, ADM, WEE1, TXNRD1, EFEMP1, SERPINB2, RRS1, MCL1, SCGB2A2,
KRT23, DSP, OBI1, FRAT2, GADD45B, DST, RGS2, HSPA6, CCNF, KRT15, TGIF1, DNAJB1, SCRG1, EIF5, HOXA1, SCGB1D2, CEBPB, CLP1, SLC30A1, TP53BP2, SNX11, PCDH9, NET1, HOXA5, CDC25A,
ZFP36L2, TFAP2A, POLR1C, ZBTB16, CX3CR1, ARID4B, NOP56, SUV39H1, IER5, TIPARP, USP1, NFIL3, CDKN2AIP, IGFBP6, SLC5A3, JMJD6, TRIM68, DEPP1, DDIT4, KRT14, IRS2, ACSL1, MAFF, GAS1, KRT6B,
NUFIP1, MYC, CCNA2, SATB1

Gene set: LJP005 MCF10A 3H-CGP-60474-0.12
